# CPC018 MCF7 24H-parthenolide-10.0

Organism: Homo sapiens
Source: Enrichr library LINCS L1000 Chem Pert
Set type: genes differentially expressed after treatment with a drug or compound
Resource: https://clue.io/

Up-regulated or higher (99):
- AASS (aminoadipate-semialdehyde synthase)
- ABHD2 (abhydrolase domain containing 2, acylglycerol lipase)
- ABI2 (abl interactor 2)
- ADRA1A (adrenoceptor alpha 1A)
- ALDH18A1 (aldehyde dehydrogenase 18 family member A1)
- ALDOB (aldolase, fructose-bisphosphate B)
- AMZ2 (archaelysin family metallopeptidase 2)
- APBB2 (amyloid beta precursor protein binding family B member 2)
- ARF6 (ARF GTPase 6)
- ARHGAP12 (Rho GTPase activating protein 12)
- ATP2B3 (ATPase plasma membrane Ca2+ transporting 3)
- ATRAID (all-trans retinoic acid induced differentiation factor)
- BAIAP2 (BAR/IMD domain containing adaptor protein 2)
- BAZ2A (bromodomain adjacent to zinc finger domain 2A)
- BBS4 (Bardet-Biedl syndrome 4)
- BNC2 (basonuclin zinc finger protein 2)
- CA3 (carbonic anhydrase 3)
- CALM1 (calmodulin 1)
- CAP1 (cyclase associated actin cytoskeleton regulatory protein 1)
- CARTPT (CART prepropeptide)
- CCR9 (C-C motif chemokine receptor 9)
- CD40 (CD40 molecule)
- CD63 (CD63 molecule)
- CDHR1 (cadherin related family member 1)
- CHAC1 (ChaC glutathione specific gamma-glutamylcyclotransferase 1)
- CINP (cyclin dependent kinase 2 interacting protein)
- CLN3 (CLN3 lysosomal/endosomal transmembrane protein, battenin)
- CORO1A (coronin 1A)
- CREB3L1 (cAMP responsive element binding protein 3 like 1)
- CREBL2 (cAMP responsive element binding protein like 2)
- CSK (C-terminal Src kinase)
- CTBP2 (C-terminal binding protein 2)
- CTBS (chitobiase)
- CYP2A7P1 (cytochrome P450 family 2 subfamily A member 7 pseudogene 1)
- DICER1 (dicer 1, ribonuclease III)
- DIMT1 (DIM1 rRNA methyltransferase and ribosome maturation factor)
- DIRAS3 (DIRAS family GTPase 3)
- DNAI2 (dynein axonemal intermediate chain 2)
- DSG2 (desmoglein 2)
- DTL (denticleless E3 ubiquitin protein ligase adapter)
- EP300 (EP300 lysine acetyltransferase)
- ERGIC3 (ERGIC and golgi 3)
- ERLIN1 (ER lipid raft associated 1)
- ESR1 (estrogen receptor 1)
- F13B (coagulation factor XIII B chain)
- FBXO9 (F-box protein 9)
- FDFT1 (farnesyl-diphosphate farnesyltransferase 1)
- GAS2 (growth arrest specific 2)
- GATA1 (GATA binding protein 1)
- GLRA3 (glycine receptor alpha 3)
- GMDS (GDP-mannose 4,6-dehydratase)
- GUF1 (GTP binding elongation factor GUF1)
- GYS1 (glycogen synthase 1)
- H2BC8 (H2B clustered histone 8)
- HLA-DRB4 (major histocompatibility complex, class II, DR beta 4)
- HMOX1 (heme oxygenase 1)
- HNRNPH2 (heterogeneous nuclear ribonucleoprotein H2)
- HSPG2 (heparan sulfate proteoglycan 2)
- HTR5A (5-hydroxytryptamine receptor 5A)
- IFI44 (interferon induced protein 44)
- IL16 (interleukin 16)
- INTS9 (integrator complex subunit 9)
- KATNA1 (katanin catalytic subunit A1)
- LHX1 (LIM homeobox 1)
- LILRB3 (leukocyte immunoglobulin like receptor B3)
- LMO4 (LIM domain only 4)
- LOXL1 (lysyl oxidase like 1)
- LYRM1 (LYR motif containing 1)
- MDN1 (midasin AAA ATPase 1)
- MLEC (malectin)
- NCR1 (natural cytotoxicity triggering receptor 1)
- NPHS2 (NPHS2 stomatin family member, podocin)
- PDGFRA (platelet derived growth factor receptor alpha)
- PLEKHH3 (pleckstrin homology, MyTH4 and FERM domain containing H3)
- PLIN3 (perilipin 3)
- POLR2I (RNA polymerase II subunit I)
- PROS1 (protein S)
- PRPF18 (pre-mRNA processing factor 18)
- PTK2B (protein tyrosine kinase 2 beta)
- PTN (pleiotrophin)
- RAC2 (Rac family small GTPase 2)
- RAD50 (RAD50 double strand break repair protein)
- RFPL2 (ret finger protein like 2)
- RIDA (reactive intermediate imine deaminase A)
- SCYL3 (SCY1 like pseudokinase 3)
- SIGLEC8 (sialic acid binding Ig like lectin 8)
- SLC25A13 (solute carrier family 25 member 13)
- SLF2 (SMC5/6 complex localization factor 2)
- SMC1A (structural maintenance of chromosomes 1A)
- SOX11 (SRY-box transcription factor 11)
- SPDL1 (spindle apparatus coiled-coil protein 1)
- SPICE1 (spindle and centriole associated protein 1)
- SYNGR3 (synaptogyrin 3)
- TAF1A (TATA-box binding protein associated factor, RNA polymerase I subunit A)
- TFDP2 (transcription factor Dp-2)
- TP53 (tumor protein p53)
- UBR7 (ubiquitin protein ligase E3 component n-recognin 7)
- USP14 (ubiquitin specific peptidase 14)
- ZNF821 (zinc finger protein 821)

Down-regulated or lower (62):
ACKR4, ACOX1, ACTL7A, ADGRB3, AHCYL2, AKTIP, ALDH6A1, ALDOB, ANKRD2, ANKRD49, APOOL, ARHGAP35, ARL6IP4, ASAP3, ATP2A3, ATP6V0E1, ATP6V1D, ATXN2L, BABAM2, BBLN, BBS7, CALM1, CAPN3, CASP10, CCNC,
CD6, CD7, CHD7, CLCNKB, COA1, COCH, CPS1, CXCL2, CYP1A2, CYP51A1, DAAM2, DLK2, DNAJB5, DOCK9, DPT, DTNB, DYRK2, EED, EN1, EVA1B, FOLH1, FRZB, GABBR1, GINS3, GPR161,
GTF2E1, LHFPL6, LRRC41, MIF, MSH6, NALF2, NET1, NRP1, NRSN2, NRTN, WIPF2, ZNF132
